Presymptomatic Late-Onset Degenerative Trinucleotide GSE142538 1
Homo sapiens, Enrichr library RNAseq Automatic GEO Signatures Human

Study: GSE142538
Set type: genes differentially expressed between conditions of a GEO RNA-seq study

Up-regulated or higher (250):
TNIP3, PKD2, TRMO, NBPF3, RAG1, LINC00680, SAMM50P1, FLG, PTPN21, MAP10, ZNF184, APLN, STIMATE, URB1, TBC1D14, AC240274.1, GNA12, BTD, ANKRD50, CBX6, AMACR, RC3H2, SLC26A7, DOCK8, TREM2,
PROSER1, RPS5P2, JUP, APBB1IP, TMEM140, SNX19, LLNLF-173C4.1, CD74, SLC49A4, KLHL42, RP11-311B14.1, GAPT, TMEM109, VILL, CENPO, TAS2R3, SMG8, VPS26B, GLMP, SLC2A3P4, SNX8, TOLLIP, HNRNPA1P45, KCTD4, SLC38A12,
OTOGL, CBX8, PPM1F, RTL6, VANGL1, CHRNG, PURG, SVEP1, MARCHF1, NBPF11, RIPK3, PLBD1, TNPO1, DSTNP1, DCTD, BTN2A3P, ZNF510, AC011290.5, CTBP2P8, PAFAH1B1, SLC66A1LP, SNX10, GLB1, RHOBTB1, EZHIP,
SLC35D1, CILK1, NTAN1P2, RFLNB, FAM110B, GUCY2C, CAMK2G, GOLM1, ZNF202, CTAGE7P, TGS1, SHOC1, PLA2R1, ZKSCAN4, TAS2R13, GOSR2, RP11-55K22.2, SCYL3, TRAK2, NFATC2, PDLIM5, PEAR1, ARHGAP18, CTNNA3, TTC17,
ATP9A, NEO1, SH3BP5L, ATP11A, LHX4, COPS7B, ZBTB39, SCG5, FERRY3, TBC1D2B, PARP11, KRT8P33, SYT15, C1GALT1P1, PRKAB2, CMTM4, SELL, BTN3A3, BLID, HEATR5A, LDHAP2, ABCG2, NOTCH2, RP11-162A12.3, GSC,
ERCC8, ANKRD20A3P, ZBTB34, MARVELD1, ZSCAN16, GPAM, NOTCH2NLA, GALNT18, PSKH1, ZNF287, SORD, TLR1, LMO2, FCGR2C, HLA-DMB, MLC1, PRMT2, RP3-382I10.7, SLC16A9, GAS1, SRXN1, COCH, ZC3HC1, ZNF623, CCDC68,
UBA7, PTCHD3P1, RTTN, WDFY4, DHX35, GBA1, RP11-686D22.3, GAB2, MAPKAP1, CNTN3, UROS, POFUT1, PLCB2, ANXA2P1, LMO7, ERMAP, CANT1, NBPF14, ARHGEF11, TMEM237, HLA-DOA, UBE2CP3, TTC13, RECK, TIMP2,
SPRING1, KARS1P1, CHN2, LGR4, ZSCAN32, HNRNPA1P59, MFNG, COG3, SKP2, COTL1, SLC35E2B, TP53RK, RP11-872D17.8, IGFBP7, DTX4, CMTM3, HPS1, GPAT4, OR51C1, PDXK, MTMR9, PLXND1, HNRNPA3P7, MAGED1, CHST2,
LYSMD2, PIK3R6, RP11-144C15.2, THBS2, RP11-484D2.3, FAM217B, ITGAM, SLC9A7P1, NF2, FCGBP, PCDHB7, TRAM2, CST4, CLDN18, RP11-293I14.2, RBM45, TMEM200B, TBC1D13, PRR15, PDE7B, MFAP3, RP11-385D13.1, WDCP, STS, MSS51,
NCOA5, TGFBRAP1, RTP4, ELK3, SEC14L1P1, RHOJ, ZZZ3, HTR1D, ABR, HS3ST1, AC007256.5, MRC1, RPS6KA4, BLNK, WLS, CYB561D1, SPATA20, POGLUT3, PABIR1, SMLR1, CLIC6, AREL1, CMTR2, CHRFAM7A, RP4-728D4.3

Down-regulated or lower (250):
ADM, ETF1P2, AC006486.9, RNASEK-C17orf49, NFKBIA, ID1, ATG101, TTC39A, EME1, LONRF1, IFRD1, KLF4, NFKBID, DUOX1, NAMPT, CSRNP1, ZNF844, AOC2, NOP16, RAB33A, RP11-1167A19.6, PABPC1P3, PPP1R15B, CYP2T1P, KLF9,
TSPYL2, CELSR3, FOXH1, LMOD2, MNMIP1, C16orf90, RP11-495P10.10, ZC3H12A, MSL1, RRN3P3, DHH, PROCA1, NIFKP8, PINLYP, PIM1, PHF13, RP11-288K12.1, PRSS8, SPACA6, SLA2, RGS17P1, HLA-J, CDK11A, HSPA14, EPOP,
CCNL1, RSRC2, NOP2, SRSF2, CH17-270A2.2, ZBTB25, INSIG1, DNAJC19P5, C11orf91, DPM1, PTCH2, SRRM5, FBXO24, TRPM5, SLC25A33, SPINK4, DOC2GP, ZNF10, OTOP3, NOP58, ZBTB11, WDR97, MARK2P8, NIM1K, FUS,
MDM4, HYPK, PSD, GPBAR1, PKLR, DXO, IRF1, FOXJ2, NR1D1, METTL15P1, CEP95, H2AC21, SPTY2D1, SAFB2, AMD1, VEGFA, ARHGEF39, SCML1, ZBTB21, ZFAND5, RPL23AP23, AK3P5, YAF2, SCAF4, KLF11,
HSPA5, B3GNT4, IER2, BRD2, TOB1, ZBTB7B, SPATA31G1, RP1-168P16.3, CTB-50E14.5, GZMM, GADD45B, SLC68A1, ISG20L2, RLF, NXF1, FOSB, KDM3A, KCNJ9, CCNH, BTBD18, PNRC1, TIPARP, SERTAD2, RP11-989E6.11, TMC5,
MOGAT3, EIF2AK3, IER5, MAFF, KLB, NFKBIE, RBBP6, JUNB, ZCCHC8, IER3, ZBTB2, AC007229.3, HES1, TSC22D2, TRA2B, WEE1, CYP1A1, PRR14, CERS1, RP11-12A20.7, JMJD6, KLF10, TRAF4, MAP3K11, TLCD1,
RPL23AP30, CARINH, PPT2, SEPTIN7P6, RIOK1, IDI1, MAP1LC3B, CCR9, FDPSP3, BHLHE40, B3GALT2, HNRNPA1P35, FADS3, TCF7, ZNF451, EID3, NUP153, ERVK3-1, POLR1E, N4BP3, CHD1, DNAJB11, SLC2A4, RPL7P32, TEKT2,
RBM4, SERTAD1, LONRF3, LRRC41, ZCCHC2, SRCIN1, IGSF22, PHKG2, RSRP1, MED26, P2RX5-TAX1BP3, ESPN, LIN37, DDIT3, GGNBP2, LEKR1, RP11-447H19.3, TTC19, MAP3K8, RP4-665N4.4, MXD1, C1orf167, MAP3K12, PDXDC2P, PEAK3,
RARG, RP11-465B22.3, JUN, HAUS3, CTH, ZFP36, RUNDC3A, HNRNPA3P2, TFRC, APOM, MTND4P15, CIART, GNL1, UTP18, DDIT4, CARMIL2, FTH1P1, FOXRED1, HAPSTR1, IL17REL, CCDC85C, CYP27B1, SNX32, SENP3-EIF4A1, GRHL1,
RTKN, RPS16P5, TBC1D10A, YBX2, DCST2, DUSP18, RP11-20I23.3, SNRPA1, ZNF394, OTUB2, ZAN, SLC9A5, ARID4A, SMAD7, PPP1R15A, DBF4, KRT8P9, CTD-2666L21.1, SMN2, SLC26A6, FSCN3, SLC35G6, TOB2, CHKA, ID2
